Organism: Mus musculus
Source: BioGRID ORCS
Library: CRISPRn targeted mouse library (Liu, 2020) (CRISPRn, knockout, Cas9)
Format: Pool, negative selection
Genes scored: 566
Analysis: MaGeCK
Hit criterion: Score.1 (p-Value) < 0.05 AND Score.2 (FDR) < 0.05
Study: Liu X (2020), PMID 32355287

Hits (56):
- Fancg (Fanconi anemia, complementation group G): p-Value 4.96e-06
- Rad54l (RAD54 like (S. cerevisiae)): p-Value 4.96e-06
- Fanci (Fanconi anemia, complementation group I): p-Value 4.96e-06
- Fanca (Fanconi anemia, complementation group A): p-Value 4.96e-06
- Rbbp8 (retinoblastoma binding protein 8, endonuclease): p-Value 4.96e-06
- Nhej1 (non-homologous end joining factor 1): p-Value 4.96e-06
- Fancc (Fanconi anemia, complementation group C): p-Value 4.96e-06
- Mcm9 (minichromosome maintenance 9 homologous recombination repair factor): p-Value 4.96e-06
- Chd1l (chromodomain helicase DNA binding protein 1-like): p-Value 4.96e-06
- Lig1 (ligase I, DNA, ATP-dependent): p-Value 2.48e-05
- Ppp4c (protein phosphatase 4, catalytic subunit): p-Value 2.48e-05
- Fancf (Fanconi anemia, complementation group F): p-Value 3.47e-05
- Mus81 (MUS81 structure-specific endonuclease subunit): p-Value 5.46e-05
- Lig4 (ligase IV, DNA, ATP-dependent): p-Value 6.45e-05
- Smc3 (structural maintenance of chromosomes 3): p-Value 8.44e-05
- Pole2 (polymerase (DNA directed), epsilon 2 (p59 subunit)): p-Value 0.000104
- Esco2 (establishment of sister chromatid cohesion N-acetyltransferase 2): p-Value 0.000134
- Fancb (Fanconi anemia, complementation group B): p-Value 0.000144
- Polb (polymerase (DNA directed), beta): p-Value 0.000184
- Gins4 (GINS complex subunit 4): p-Value 0.000263
- Supt6 (SPT6, histone chaperone and transcription elongation factor): p-Value 0.000342
- Trim28 (tripartite motif-containing 28): p-Value 0.000442
- Foxm1 (forkhead box M1): p-Value 0.000452
- Fancl (Fanconi anemia, complementation group L): p-Value 0.00066
- Fancd2 (Fanconi anemia, complementation group D2): p-Value 0.00066
- Fancm (Fanconi anemia, complementation group M): p-Value 0.0007
- Ruvbl2 (RuvB-like AAA ATPase 2): p-Value 0.00072
- Faap100 (Fanconi anemia core complex associated protein 100): p-Value 0.00072
- Rfc1 (replication factor C (activator 1) 1): p-Value 0.00073
- Pcna (proliferating cell nuclear antigen): p-Value 0.000948
- Mtor (mechanistic target of rapamycin kinase): p-Value 0.00125
- Fzr1 (fizzy and cell division cycle 20 related 1): p-Value 0.00145
- Msh2 (mutS homolog 2): p-Value 0.00159
- Rpa3 (replication protein A3): p-Value 0.00166
- Helq (helicase, POLQ-like): p-Value 0.00167
- Sfr1 (SWI5 dependent recombination repair 1): p-Value 0.0019
- Hspd1 (heat shock protein 1 (chaperonin)): p-Value 0.00208
- Hmgb1 (high mobility group box 1): p-Value 0.00219
- Rtel1 (regulator of telomere elongation helicase 1): p-Value 0.00221
- Mlh1 (mutL homolog 1): p-Value 0.0026
- Eme1 (essential meiotic structure-specific endonuclease 1): p-Value 0.00268
- Lig3 (ligase III, DNA, ATP-dependent): p-Value 0.00291
- Apex1 (apurinic/apyrimidinic endonuclease 1): p-Value 0.00315
- Mdc1 (mediator of DNA damage checkpoint 1): p-Value 0.0032
- Polq (polymerase (DNA directed), theta): p-Value 0.00321
- Xrcc2 (X-ray repair complementing 2): p-Value 0.00326
- Rnf168 (ring finger protein 168): p-Value 0.00346
- Sfpq (splicing factor proline/glutamine rich (polypyrimidine tract binding protein associated)): p-Value 0.00367
- Swi5 (SWI5 recombination repair homolog (yeast)): p-Value 0.00387
- Tonsl (tonsoku-like, DNA repair protein): p-Value 0.00396
- Brca1 (breast cancer 1, early onset): p-Value 0.00399
- Rnaseh2a (ribonuclease H2, large subunit): p-Value 0.00415
- Cinp (cyclin dependent kinase 2 interacting protein): p-Value 0.00416
- Rad50 (RAD50 double strand break repair protein): p-Value 0.00431
- Tfrc (transferrin receptor): p-Value 0.00442
- Mad2l2 (MAD2 mitotic arrest deficient-like 2): p-Value 0.00484

Screen: Decreased resistance to drug in CH12F3, AZD-2461 2.5 µM
The authors combined chemical screens using 36 DNA-damaging compounds with targeted CRISPR knockout screens focused on 414 DNA repair genes in the mouse CH12F3 lymphoma cell line.
Cells: CH12F3 (Lymphoma Cell Line)
Setup: Drug Exposure, 12 Days, AZD-2461 2.5 µM
Phenotype: response to chemicals
